# LJP005 HS578T 3H-neratinib-0.12

Organism: Homo sapiens
Source: Enrichr library LINCS L1000 Chem Pert
Set type: genes differentially expressed after treatment with a drug or compound
Resource: https://clue.io/

Up-regulated or higher (27):
- STC2 (stanniocalcin 2)
- INHBE (inhibin subunit beta E)
- RPS5 (ribosomal protein S5)
- PAN2 (poly(A) specific ribonuclease subunit PAN2)
- PMAIP1 (phorbol-12-myristate-13-acetate-induced protein 1)
- SLC4A4 (solute carrier family 4 member 4)
- SLC3A1 (solute carrier family 3 member 1)
- SCGB2A2 (secretoglobin family 2A member 2)
- LY6E (lymphocyte antigen 6 family member E)
- TARS1 (threonyl-tRNA synthetase 1)
- LY6D (lymphocyte antigen 6 family member D)
- ASS1 (argininosuccinate synthase 1)
- CLU (clusterin)
- FAR2 (fatty acyl-CoA reductase 2)
- NEAT1 (nuclear paraspeckle assembly transcript 1)
- FHL1 (four and a half LIM domains 1)
- TSC22D3 (TSC22 domain family member 3)
- CHAC1 (ChaC glutathione specific gamma-glutamylcyclotransferase 1)
- TFPI2 (tissue factor pathway inhibitor 2)
- ASNS (asparagine synthetase (glutamine-hydrolyzing))
- PSAT1 (phosphoserine aminotransferase 1)
- HP (haptoglobin)
- DDIT4 (DNA damage inducible transcript 4)
- NPTX1 (neuronal pentraxin 1)
- ZFPM2 (zinc finger protein, FOG family member 2)
- MAN1A1 (mannosidase alpha class 1A member 1)
- ATP2B2 (ATPase plasma membrane Ca2+ transporting 2)

Down-regulated or lower (28):
ALCAM AREG COCH COQ8A CPVL CRABP1 EDN1 GPRC5A ID1 ID3 IGFBP2 KRT18 LEF1 MAGEA3 MAGEA6 MAP7 MYH10 NFKBIA NID1 PNMA1 RAB25 RGCC SH3YL1 SLC26A2 SLC5A3
SPINT2 TPD52 VAMP8
